# triflusal-7451

Organism: Homo sapiens
Source: Harmonizome dataset CMAP Signatures of Differentially Expressed Genes for Small Molecules
Set type: small molecule perturbation
Association: gene-small molecule associations by differential expression of gene following small molecule perturbation
Measurement: gene expression by microarray

Increased expression (98):
- ACAD10 (acyl-CoA dehydrogenase family member 10)
- PHC3 (polyhomeotic homolog 3)
- GABRB2 (gamma-aminobutyric acid type A receptor subunit beta2)
- GRTP1 (growth hormone regulated TBC protein 1)
- TRAF3IP2 (TRAF3 interacting protein 2)
- FARP2 (FERM, ARH/RhoGEF and pleckstrin domain protein 2)
- SNCG (synuclein gamma)
- DCT (dopachrome tautomerase)
- FAM120C (family with sequence similarity 120 member C)
- RNF39 (ring finger protein 39)
- WIPI2 (WD repeat domain, phosphoinositide interacting 2)
- LRP12 (LDL receptor related protein 12)
- CAMKK2 (calcium/calmodulin dependent protein kinase kinase 2)
- SLC1A4 (solute carrier family 1 member 4)
- MVP (major vault protein)
- RXRB (retinoid X receptor beta)
- CCNK (cyclin K)
- SLC7A8 (solute carrier family 7 member 8)
- SYT17 (synaptotagmin 17)
- TTLL3 (tubulin tyrosine ligase like 3)
- MET (MET proto-oncogene, receptor tyrosine kinase)
- H2AC16 (H2A clustered histone 16)
- CDH8 (cadherin 8)
- TINF2 (TERF1 interacting nuclear factor 2)
- MAFB (MAF bZIP transcription factor B)
- PIP4K2B (phosphatidylinositol-5-phosphate 4-kinase type 2 beta)
- AQP3 (aquaporin 3 (Gill blood group))
- NRSN2 (neurensin 2)
- NAAA (N-acylethanolamine acid amidase)
- NF2 (NF2, moesin-ezrin-radixin like (MERLIN) tumor suppressor)
- CNOT4 (CCR4-NOT transcription complex subunit 4)
- IFIT1 (interferon induced protein with tetratricopeptide repeats 1)
- SIK3 (SIK family kinase 3)
- CHRNB2 (cholinergic receptor nicotinic beta 2 subunit)
- IFITM1 (interferon induced transmembrane protein 1)
- ZBED1 (zinc finger BED-type containing 1)
- S100A8 (S100 calcium binding protein A8)
- RHAG (Rh associated glycoprotein)
- PTN (pleiotrophin)
- KIAA0485
- YTHDC2 (YTH N6-methyladenosine RNA binding protein C2)
- CAPN9 (calpain 9)
- ZNF747 (zinc finger protein 747)
- CACNA1D (calcium voltage-gated channel subunit alpha1 D)
- VASH2 (vasohibin 2)
- THBS3 (thrombospondin 3)
- LYZL6 (lysozyme like 6)
- LY6G6C (lymphocyte antigen 6 family member G6C)
- SFTPB (surfactant protein B)
- NR6A1 (nuclear receptor subfamily 6 group A member 1)
- APP (amyloid beta precursor protein)
- VAMP1 (vesicle associated membrane protein 1)
- LYRM9 (LYR motif containing 9)
- CRISP2 (cysteine rich secretory protein 2)
- MDM4 (MDM4 regulator of p53)
- FGL1 (fibrinogen like 1)
- MFSD11 (major facilitator superfamily domain containing 11)
- RECQL5 (RecQ like helicase 5)
- OGA (O-GlcNAcase)
- MAPRE3 (microtubule associated protein RP/EB family member 3)
- H1-5 (H1.5 linker histone, cluster member)
- CAMK2G (calcium/calmodulin dependent protein kinase II gamma)
- NDUFB8 (NADH:ubiquinone oxidoreductase subunit B8)
- DPF1 (double PHD fingers 1)
- F3 (coagulation factor III, tissue factor)
- CTDP1 (CTD phosphatase 1)
- H2BC14 (H2B clustered histone 14)
- RIPOR1 (RHO family interacting cell polarization regulator 1)
- ZNF211 (zinc finger protein 211)
- PCDHA6 (protocadherin alpha 6)
- GRB10 (growth factor receptor bound protein 10)
- IPO9 (importin 9)
- PHLDA1 (pleckstrin homology like domain family A member 1)
- ZCCHC24 (zinc finger CCHC-type containing 24)
- ALDH4A1 (aldehyde dehydrogenase 4 family member A1)
- TRPC1 (transient receptor potential cation channel subfamily C member 1)
- ARHGDIB (Rho GDP dissociation inhibitor beta)
- ANGPTL2 (angiopoietin like 2)
- MARK4 (microtubule affinity regulating kinase 4)
- USP20 (ubiquitin specific peptidase 20)
- TRPV1 (transient receptor potential cation channel subfamily V member 1)
- VPS9D1 (VPS9 domain containing 1)
- RNF5 (ring finger protein 5)
- PLCB1 (phospholipase C beta 1)
- FAM149B1 (family with sequence similarity 149 member B1)
- SPTBN1 (spectrin beta, non-erythrocytic 1)
- GSK3A (glycogen synthase kinase 3 alpha)
- ACSL6 (acyl-CoA synthetase long chain family member 6)
- NUP188 (nucleoporin 188)
- ATN1 (atrophin 1)
- EXOC7 (exocyst complex component 7)
- ACTC1 (actin alpha cardiac muscle 1)
- KRI1 (KRI1 homolog)
- LRCH4 (leucine rich repeats and calponin homology domain containing 4)
- SBF1 (SET binding factor 1)
- PIK3CD (phosphatidylinositol-4,5-bisphosphate 3-kinase catalytic subunit delta)
- MMP14 (matrix metallopeptidase 14)
- LEFTY1 (left-right determination factor 1)

Decreased expression (100):
- NCAM2 (neural cell adhesion molecule 2)
- MT1E (metallothionein 1E)
- KLF11 (KLF transcription factor 11)
- AP1S1 (adaptor related protein complex 1 subunit sigma 1)
- TROAP (trophinin associated protein)
- SUZ12P1 (SUZ12 pseudogene 1)
- IRF2BP1 (interferon regulatory factor 2 binding protein 1)
- TESK2 (testis associated actin remodelling kinase 2)
- ERCC4 (ERCC excision repair 4, endonuclease catalytic subunit)
- MAPKBP1 (mitogen-activated protein kinase binding protein 1)
- STARD13 (StAR related lipid transfer domain containing 13)
- JUNB (JunB proto-oncogene, AP-1 transcription factor subunit)
- HDAC4 (histone deacetylase 4)
- EMSY (EMSY transcriptional repressor, BRCA2 interacting)
- KIFC1 (kinesin family member C1)
- GNPDA1 (glucosamine-6-phosphate deaminase 1)
- SOX3 (SRY-box transcription factor 3)
- CHMP6 (charged multivesicular body protein 6)
- PTPRU (protein tyrosine phosphatase receptor type U)
- ZNF672 (zinc finger protein 672)
- ANKZF1 (ankyrin repeat and zinc finger peptidyl tRNA hydrolase 1)
- DENND4B (DENN domain containing 4B)
- PHF21A (PHD finger protein 21A)
- KMT5A (lysine methyltransferase 5A)
- PIP5K1A (phosphatidylinositol-4-phosphate 5-kinase type 1 alpha)
- HIRA (histone cell cycle regulator)
- CYP2J2 (cytochrome P450 family 2 subfamily J member 2)
- ATG7 (autophagy related 7)
- CIC (capicua transcriptional repressor)
- LRP5 (LDL receptor related protein 5)
- ACTR3B (actin related protein 3B)
- MAMLD1 (mastermind like domain containing 1)
- FAN1 (FANCD2 and FANCI associated nuclease 1)
- BBS7 (Bardet-Biedl syndrome 7)
- MCOLN3 (mucolipin TRP cation channel 3)
- CDK5RAP2 (CDK5 regulatory subunit associated protein 2)
- MINDY1 (MINDY lysine 48 deubiquitinase 1)
- BCORL1 (BCL6 corepressor like 1)
- THRAP3 (thyroid hormone receptor associated protein 3)
- B4GALNT1 (beta-1,4-N-acetyl-galactosaminyltransferase 1)
- SLC26A6 (solute carrier family 26 member 6)
- SAMHD1 (SAM and HD domain containing deoxynucleoside triphosphate triphosphohydrolase 1)
- ELMO3 (engulfment and cell motility 3)
- STAG3L4 (STAG3 cohesin complex component like 4 (pseudogene))
- PARP12 (poly(ADP-ribose) polymerase family member 12)
- WDR47 (WD repeat domain 47)
- ODF2 (outer dense fiber of sperm tails 2)
- SLC37A1 (solute carrier family 37 member 1)
- TNFSF13 (TNF superfamily member 13)
- ZNF611 (zinc finger protein 611)
- BRPF1 (bromodomain and PHD finger containing 1)
- NPIPB15 (nuclear pore complex interacting protein family member B15)
- GPRC5C (G protein-coupled receptor class C group 5 member C)
- MAP1S (microtubule associated protein 1S)
- SMPD2 (sphingomyelin phosphodiesterase 2)
- STXBP2 (syntaxin binding protein 2)
- CA11 (carbonic anhydrase 11 (inactive))
- LRRC61 (leucine rich repeat containing 61)
- DUSP8 (dual specificity phosphatase 8)
- PRRG1 (proline rich and Gla domain 1)
- DIXDC1 (DIX domain containing 1)
- AHDC1 (AT-hook DNA binding motif containing 1)
- USB1 (U6 snRNA biogenesis phosphodiesterase 1)
- LHPP (phospholysine phosphohistidine inorganic pyrophosphate phosphatase)
- MANBA (mannosidase beta)
- GTF2A1 (general transcription factor IIA subunit 1)
- MMP15 (matrix metallopeptidase 15)
- TMEM115 (transmembrane protein 115)
- SLC9A1 (solute carrier family 9 member A1)
- BAX (BCL2 associated X, apoptosis regulator)
- VASP (vasodilator stimulated phosphoprotein)
- FCHO1 (FCH and mu domain containing endocytic adaptor 1)
- C6orf47 (chromosome 6 open reading frame 47)
- PYCR3 (pyrroline-5-carboxylate reductase 3)
- STK25 (serine/threonine kinase 25)
- CCT6B (chaperonin containing TCP1 subunit 6B)
- ZDHHC18 (zDHHC palmitoyltransferase 18)
- OR7E47P (olfactory receptor family 7 subfamily E member 47 pseudogene)
- NT5C (5', 3'-nucleotidase, cytosolic)
- CCN1 (cellular communication network factor 1)
- TNKS2 (tankyrase 2)
- PLAC8 (placenta associated 8)
- HS1BP3 (HCLS1 binding protein 3)
- FUZ (fuzzy planar cell polarity protein)
- NISCH (nischarin)
- CPTP (ceramide-1-phosphate transfer protein)
- TCTN1 (tectonic family member 1)
- GAB2 (GRB2 associated binding protein 2)
- PEX26 (peroxisomal biogenesis factor 26)
- LAMA3 (laminin subunit alpha 3)
- DCLRE1A (DNA cross-link repair 1A)
- TMEM62 (transmembrane protein 62)
- SCPEP1 (serine carboxypeptidase 1)
- ZFYVE16 (zinc finger FYVE-type containing 16)
- CHST10 (carbohydrate sulfotransferase 10)
- RPAP2 (RNA polymerase II associated protein 2)
- ZNF480 (zinc finger protein 480)
- RNF19A (ring finger protein 19A, RBR E3 ubiquitin protein ligase)
- SMG1 (SMG1 nonsense mediated mRNA decay associated PI3K related kinase)
- FKBP10 (FKBP prolyl isomerase 10)
